Set: CPC019 A549 24H-trichostatin a-10.0
Species: Homo sapiens
Database: Enrichr library LINCS L1000 Chem Pert
Set type: genes differentially expressed after treatment with a drug or compound
Resource: https://clue.io/

Up-regulated or higher (123):
- CA12 (carbonic anhydrase 12)
- CCNA2 (cyclin A2)
- BNIP3 (BCL2 interacting protein 3)
- CYP39A1 (cytochrome P450 family 39 subfamily A member 1)
- MINDY1 (MINDY lysine 48 deubiquitinase 1)
- FAM182B (family with sequence similarity 182 member B)
- APBB2 (amyloid beta precursor protein binding family B member 2)
- TAF1A (TATA-box binding protein associated factor, RNA polymerase I subunit A)
- MAP2K2 (mitogen-activated protein kinase kinase 2)
- NAXD (NAD(P)HX dehydratase)
- ARHGAP28 (Rho GTPase activating protein 28)
- EMG1 (EMG1 N1-specific pseudouridine methyltransferase)
- FBXO24 (F-box protein 24)
- BCL7C (BAF chromatin remodeling complex subunit BCL7C)
- CA5BP1 (carbonic anhydrase 5B pseudogene 1)
- NPY (neuropeptide Y)
- NR4A2 (nuclear receptor subfamily 4 group A member 2)
- CDK10 (cyclin dependent kinase 10)
- RPL18 (ribosomal protein L18)
- P4HA2 (prolyl 4-hydroxylase subunit alpha 2)
- ITGA4 (integrin subunit alpha 4)
- APBA1 (amyloid beta precursor protein binding family A member 1)
- LIN7A (lin-7 cell polarity scaffold A)
- CBFA2T2 (CBFA2/RUNX1 partner transcriptional co-repressor 2)
- PPP1CC (protein phosphatase 1 catalytic subunit gamma)
- FSTL3 (follistatin like 3)
- GDF10 (growth differentiation factor 10)
- EHD2 (EH domain containing 2)
- MAP3K4 (mitogen-activated protein kinase kinase kinase 4)
- RTN3 (reticulon 3)
- HUNK (hormonally up-regulated Neu-associated kinase)
- HUS1 (HUS1 checkpoint clamp component)
- CD44 (CD44 molecule (IN blood group))
- GHR (growth hormone receptor)
- COPS7B (COP9 signalosome subunit 7B)
- FRS2 (fibroblast growth factor receptor substrate 2)
- ARHGAP33 (Rho GTPase activating protein 33)
- CREB3L1 (cAMP responsive element binding protein 3 like 1)
- PSG3 (pregnancy specific beta-1-glycoprotein 3)
- PRDM1 (PR/SET domain 1)
- BAP1 (BRCA1 associated deubiquitinase 1)
- EDA2R (ectodysplasin A2 receptor)
- RFX1 (regulatory factor X1)
- PMEPA1 (prostate transmembrane protein, androgen induced 1)
- NCR3 (natural cytotoxicity triggering receptor 3)
- KCND2 (potassium voltage-gated channel subfamily D member 2)
- CCNA1 (cyclin A1)
- CCND2 (cyclin D2)
- CDYL (chromodomain Y like)
- NOTCH1 (notch receptor 1)
- PLEKHM1 (pleckstrin homology and RUN domain containing M1)
- CIB2 (calcium and integrin binding family member 2)
- ELP4 (elongator acetyltransferase complex subunit 4)
- CLCN7 (Cl-/H+ antiporter 7)
- RREB1 (ras responsive element binding protein 1)
- TCP10L3 (t-complex 10 like 3 (pseudogene))
- TCF20 (transcription factor 20)
- ARSD (arylsulfatase D)
- NEU2 (neuraminidase 2)
- HTR5A (5-hydroxytryptamine receptor 5A)
- BHMT2 (betaine--homocysteine S-methyltransferase 2)
- MTMR7 (myotubularin related protein 7)
- NFKBIA (NFKB inhibitor alpha)
- WNT7A (Wnt family member 7A)
- APOOL (apolipoprotein O like)
- CCKBR (cholecystokinin B receptor)
- CHRDL1 (chordin like 1)
- MSX1 (msh homeobox 1)
- RPA1 (replication protein A1)
- PAGR1 (PAXIP1 associated glutamate rich protein 1)
- NPM1 (nucleophosmin 1)
- PBX1 (PBX homeobox 1)
- CACNA1D (calcium voltage-gated channel subunit alpha1 D)
- TAF9B (TATA-box binding protein associated factor 9b)
- CLPX (caseinolytic mitochondrial matrix peptidase chaperone subunit X)
- CRH (corticotropin releasing hormone)
- FBL (fibrillarin rRNA 2'-O-methyltransferase)
- SLC25A4 (solute carrier family 25 member 4)
- GNL3L (G protein nucleolar 3 like)
- ACAT2 (acetyl-CoA acetyltransferase 2)
- EI24 (EI24 autophagy associated transmembrane protein)
- PPFIBP1 (PPFIB scaffold protein 1)
- ODR4 (odr-4 GPCR localization factor homolog)
- CDO1 (cysteine dioxygenase type 1)
- APOE (apolipoprotein E)
- PNP (purine nucleoside phosphorylase)
- VCAM1 (vascular cell adhesion molecule 1)
- C1QA (complement C1q A chain)
- COPS8 (COP9 signalosome subunit 8)
- PTMA (prothymosin alpha)
- ABCB6 (ATP binding cassette subfamily B member 6 (LAN blood group))
- PKLR (pyruvate kinase L/R)
- C1orf35 (chromosome 1 open reading frame 35)
- PLXNA1 (plexin A1)
- MEIS3P1 (Meis homeobox 3 pseudogene 1)
- ARHGEF18 (Rho/Rac guanine nucleotide exchange factor 18)
- HNRNPL (heterogeneous nuclear ribonucleoprotein L)
- ATXN2L (ataxin 2 like)
- KCNF1 (potassium voltage-gated channel modifier subfamily F member 1)
- ECEL1 (endothelin converting enzyme like 1)
- TAF5 (TATA-box binding protein associated factor 5)
- RFPL2 (ret finger protein like 2)
- C9ORF38
- TAX1BP1 (Tax1 binding protein 1)
- UBR7 (ubiquitin protein ligase E3 component n-recognin 7)
- CPN2 (carboxypeptidase N subunit 2)
- WSB2 (WD repeat and SOCS box containing 2)
- FOXN3 (forkhead box N3)
- THRA (thyroid hormone receptor alpha)
- PRNP (prion protein (Kanno blood group))
- NBR1 (NBR1 autophagy cargo receptor)
- LSM14A (LSM14A mRNA processing body assembly factor)
- COL1A1 (collagen type I alpha 1 chain)
- DST (dystonin)
- C1QB (complement C1q B chain)
- NPEPL1 (aminopeptidase like 1)
- KLHL35 (kelch like family member 35)
- PDE6G (phosphodiesterase 6G)
- REEP4 (receptor accessory protein 4)
- GMFB (glia maturation factor beta)
- RGS5 (regulator of G protein signaling 5)
- PLPBP (pyridoxal phosphate binding protein)
- LMX1B (LIM homeobox transcription factor 1 beta)

Down-regulated or lower (172):
AASDHPPT, AASS, ABHD2, ACTB, ACTN4, ADAM11, ADAM28, ADGRE3, ADH5, AIMP2, AKR1C1, ALX3, AMACR, AMIGO2, ANKRD12, APAF1, APBB2, APEH, AQP1, AQP8, ARAP2, ARHGAP25, ARID5A, ARL3, ARL4C,
ASB1, ASCL1, ATF4, ATP2C1, ATP6V1C1, ATP6V1D, ATRAID, ATXN3, AURKA, B3GALT1, B3GNT3, BABAM2, BCKDK, BCLAF1, BCR, BHLHE40, BLCAP, BLK, BMP1, BMP6, BNC2, C1orf56, C6orf62, CACNB1, CAPZB,
CASKIN2, CASP10, CBFB, CBL, CCL5, CD81, CDHR1, CDK1, CDKL5, CDKN2D, CDV3, CEACAM5, CENPM, CFAP410, CHD3, CHL1, CHRNA4, CLDN7, CLN3, COL10A1, COL11A1, COL16A1, COL8A1, CPS1, CRB1,
CRNN, CROCCP3, CRYZ, CTAG2, CYFIP2, CYP1A1, DAXX, DCK, DEGS1, DENR, DHRS2, DIAPH1, DIRAS3, DMAC2L, DNAJC4, DSP, DUSP3, DVL2, EHD1, EHMT1, EIF1AX, ELF4, ELK4, EMX1, EP300,
EPRS1, ERGIC3, ERLIN1, ETHE1, FAM120A, FBXO11, FDFT1, FLOT1, FOSL1, FOXD2, FOXF1, FPGT, FUBP1, GABRA4, GABRR2, GATA3, GCAT, GDI2, GFI1B, GMIP, GNA11, GP2, GPRASP3, GRID2, H3C11,
HAX1, HBB, HCN2, HEG1, HHEX, HLA-DMA, HLA-DQB1, HLA-DRA, HOOK1, HROB, IL1A, ILK, JMJD6, JPT2, LINC00574, LINC01565, MAPKAPK5-AS1, MSH6, MVB12B, MYL9, NOC2L, NPRL2, NTRK2, OXCT1, PIGB,
PMAIP1, POP4, PPP2R5D, PSMC6, PUF60, PVRIG, RAB21, RFX5, SH3BP5, SHB, SLC25A46, SMNDC1, STAT5B, TMEM258, TOP2A, TP53, UBE2L6, UBE3B, USP14, UTP25, VPS26C, VPS72
